FGFR1 DRUGACTIVATION MOUSE GSE32316 SAMPLE 1928
Mus musculus, KEA3, kinase perturbations GEO library

Content: genes that change after a single kinase is perturbed (GEO study)

Genes (325):
Lamc3, 1200016E24RIK, 2310015D24Rik, 2310030G06Rik, 2310061G22Rik, 2610027H17Rik, 2810001G20Rik, 2810013P06Rik, 3110001I22RIK, Zfp626, 4833438C02Rik, 5830408B19Rik, 5830436I19RIK, 6030422H21Rik, 6330403L08Rik, 6430571L13Rik, Cfap300, 9430098F02Rik, 9530006C21Rik, A330068G13Rik, A530053G22Rik, A630072M18Rik, AA407107, Coxfa4l3, Abcb1a,
Abcb6, Abcg2, Ablim3, Acsl4, Acta2, Adamtsl4, Adgrg2, Adora1, Adra1a, Afg2b, Ahnak, Alas2, Aldh1a1, Aldh1a7, Ampd3, Angptl4, Ankrd2, Ankrd39, Anxa6, Apobec2, Arhgdig, Arrb1, Nat8l, Axin2, B930093H17Rik,
Bbof1, Bmp2, Bmp6, Bpgm, C1qtnf3, C230035I16Rik, C330006P03Rik, Ca4, Casp12, Cavin3, Ccdc3, Ccdc62, Ccdc80, Ccn1, Ccnd1, Cd164l2, Cd24a, Cd274, Cdh13, Cdh2, Cdr2, Cds2, Cfap36, Chp1, Chst15,
Cilp, Cirbp, Ckmt2, Cldn5, Cnn1, Col12a1, Coq8a, Cpeb1, Cpne9, Crip2, Cry1, Cryab, Csrp1, Csrp2, Csrp3, Ctdsp2, Ctla2a, Cyb561, Cyp26b1, Cyp2d22, Cyp4b1, D18ERTD232E, Dancr, Desi1, Dmrt2,
Dnaja4, Dpt, Dst, Eeig1, Ehd3, Eif1b, Eln, Endod1, Eno3, Eya2, Fads3, Fam124a, Fam20c, Fbxo31, Fbxo45, Fdft1, Fgf1, Fhl1, Fst, Gadd45b, Galnt15, Gamt, Gdf5, Gm10336, Gm14434,
Dynlt2a3, Gm3579, Gm6658, Gm8801, Gmpr, Gpx3, Gramd4, Grap, Gsta3, Gucy1a1, Gucy1b1, H2-M9, Heyl, Hilpda, Hipk3, Hpdl, Hprt1, Hpx, Hspa1b, Hspa2, Hspb1, Hspb6, Hspb7, Hsph1, Htra3,
Id3, Id4, Igfbp3, Igfbp4, Igfbp6, Ing2, Inmt, Itga7, Itgb1bp2, Ivns1abp, Jun, Kcna2, Kcnc2, Kifc3, Klhdc7a, Klhl25, Klhl29, Klhl30, Klhl41, Klkb1, Lamb2, Ldb2, Ldb3, Lep, Lgalsl,
Lncpint, Lmcd1, Lmo1, Lmo4, Aatk, LOC100040601, LOC100504423, LOC100505173, LOC100505208, Lox, Maoa, Map3k8, Mcam, Me3, Mfap4, Mfap5, Mlf1, Mmp11, Mn1, Mpped2, Msrb3, Mt2, Mt3, Mtcl2, Mturn,
Myh2, Mylpf, Myl9, Mylk4, Myo5c, Myom2, Myom3, Myot, Nap1l1, Nedd9, Nexn, Nfe2l2, Nfic, Nfil3, Nox4, Nr3c2, Nrbf2, Ntn4, Ntrk3, Nudt4, P2rx5, P2ry2, Pakap, Parva, Pcolce2,
Pdgfa, Pdlim5, Pdp1, Pecam1, Penk, Pgam2, Pgap4, Phlda1, Phldb1, Phtf2, Pik3r1, Pik3r3, Pkia, Pkn1, Pla2g12a, Plaur, Plcb4, Plce1, Plvap, Plxna1, Pnpla3, Ppp1r14a, Prg4, Procr, Proser2,
Prr32, Prss23, Ptk2b, Pxdc1, Rab42, Rab6b, Rai2, Rap1gap2, Rasip1, Rasl12, Rbm38, Retreg1, Rgs2, Rhou, Rnd2, Rnf125, Rnf182, Rpa2, Rras2, Scarb1, Selenbp1, Serpine2, Sfrp2, Slc1a1, Slc22a4,
Slc48a1, Slc6a13, Slc6a8, Smad6, Smarcd3, Smpx, Smtnl1, Smtnl2, Snca, Sncg, Snhg11, Snhg4, Snta1, Sptbn1, Srpx2, Sspn, St3gal2, Strip2, Synpo, Synpo2, Tagln, Tatdn2, Tek, Thbs2, Thbs3,
Tie1, Tinagl1, Tmcc3, Tnfrsf12a, Tnnc2, Tnnt3, Tppp3, Trim67, Trp53inp1, Ttc7b, Tusc3, Ubxn2a, Ucp3, Ugp2, Uqcc5, Usp2, Vasn, Vat1l, Wnt11, Xirp1, Ybx2, Zdhhc2, Zfp827, Zic1, Zfp637
